Ebolavirus(ZEBOV)_6day_PBMCs_rNAPc2treated_21987740_GSE24943
Homo sapiens, Harmonizome dataset GEO Signatures of Differentially Expressed Genes for Viral Infections

Study: GSE24943
Link: http://www.ncbi.nlm.nih.gov/geo/query/acc.cgi?acc=GSE24943
Set type: virus perturbation
Association: gene-virus associations by differential expression of gene following viral infection
Measurement: gene expression by microarray

Increased expression (299):
NRSN1, TULP1, CCNYL2, AMD1, LOC285692, DCX, ACACA, MICB, DNM1, CIMIP5, FER1L5, SELENOK, CDO1, CDH7, NIBAN2, FOXR1, PDE10A, TACC2, CLSTN1, FTHL17, GPR31, IHO1, PSMA4, STAC, MYBPHL,
KRTAP13-1, EIF4G2, CALHM4, SYT17, PAQR5, RELT, CNTF, GLYAT, CILP, HSD11B1, MYCT1, TFCP2L1, IL6, MIR9-1HG, KCMF1, HEXB, ADGRF4, KCNIP4, LOC200609, MT1G, UNCX, GDNF, ANXA7, CGB7, ATP6V0B,
GPD1, SPAG17, SERF2, CPEB3, U2AF1, LOC93432, BMP8A, THRSP, SLC39A13, GNB1, XDH, PICALM, IFNGR2, ARF1, NUP205, DPY19L2P3, PRTN3, CPA2, MIR1-1HG, DIXDC1, ACY3, SLC47A2, SNRPA1, SF3B5, APOBEC3A,
TARDBP, SUMO3, DEFA6, SETD7, LBX1, RAP1B, LRRC4C, HSPA12B, LOC286087, RNF180, ANGPT1, IL17RE, CCDC87, OXNAD1, PSD, SLC35H1, FNDC8, COXFA4, TPM1, TMEFF2, ATP8B3, RUNDC3B, KIR3DS1, NCDN, CCL8,
TUSC2, ANGPT2, HTR4, MAP3K8, UBTD2, YWHAQ, OVCH1, UBE2N, MTCH2, ST6GALNAC6, GNPDA2, DDB1, VAT1, DLGAP3, NFE2L1, ZPLD1, PPY, CNIH4, RPS6KC1, IL21, H3-3A, SS18, SLC38A6, SEC14L5, SEC24A,
BAAT, BCAN, DYNLT5, TTC7B, FBXO7, FAAP24, CCKAR, CSHL1, HSPD1, MYLK, ZBTB7C-AS2, PLEKHA4, DEFB103B, ADH1A, TMPRSS6, HERPUD1, TXNDC17, DIRC1, DTWD1, NR5A2, LY6E, ZNF70, SELENOP, GPR119, PKIB,
AQP9, HEG1, SMPDL3A, ZNF33B, ARL8A, STIMATE, MOCOS, GPRIN2, ASB16, PSENEN, APOBEC3F, UBE2S, NPHP1, APOL3, NENF, RGS20, KRT42P, GMFG, RHOG, LIN54, SAMD10, FAM90A1, TAX1BP3, SNRPF, NLK,
HSP90AA1, XPO1, GAK, HTR7, HSPB2, CSRP1, GSDME, CLDN9, CCDC28B, LOC284898, TAPBPL, STARD8, OSBPL11, TULP2, FBXO43, TRIM5, POLR2J2, PSMA1, PSMD6, FKBP1B, ZNF320, PROK1, DNAH5, NCOA7, ATP6V0E1,
ZBTB37, LOC285423, MNAT1, HOXA1, KLRK1, QKI, LACTB, SDHB, FKBP1A, CYBA, TNK2, IL18BP, HUWE1, MRPL17, MS4A7, DTL, CDC42EP3, YWHAG, CORO2A, FOXE3, MVP, SLC2A2, RXRG, RBBP4, ANK2,
BCL2L2, DNAJC6, LIM2, CTBP2, MYOD1, TUG1, PDCD5, H3C10, SLC16A9, TRPV4, TRIM16, DNAAF19, TGM2, ARIH1, RAVER1, ATP2A1, OOEP, CMTM2, VAPB, PRDM1, GNG10, HCLS1, GLRX, TNS2, HIGD1A,
KLC1, SNAPC5, SHLD1, PSMB3, PRRG4, RAB13, HSPH1, SUMO1, ACTMAP, ZNF132, NDUFB3, PFKFB3, GLUL, OR10A6, UPF1, IL1B, DOLPP1, ZC3H6, CASP4, LIMS1, NR1H3, TM6SF2, KEAP1, CASTOR3P, USP25,
TRIP6, CTSD, HEATR3, ARMCX3, CXXC4, CIB2, MS4A6A, CAVIN2, DOCK8-AS1, FNDC3B, TRAPPC3, CASP9, H2BC6, FKBP4, IGFL1, MS4A4A, CLU, KAZALD1, ATOH8, BBS7, BCL6, TPRXL, CLEC4C, FILIP1L

Decreased expression (300):
TNFRSF13C, KCNG4, OR5F1, LOC147004, LRRC39, STOML3, SPATS1, PPIL2, FOXD2, CACNA1E, ZNF683, ANKRD33, GAS7, SPATA8, LOC153811, HCN3, GNAO1-AS1, TTTY7, C20orf181, MARCHF10, LOC401913, S100G, TMEM139, FILIP1, SCEL,
DLEU7, MAML2, WDR17, OR2D3, KRTAP23-1, AAA1, FGF16, GNGT1, DKFZP434E1119, BAIAP3, DOK5, ROPN1L, DGKI, CHIA, LOC338694, PLCXD2, RAB22A, ZNRF4, CNDP1, ZNF517, MADD, CFAP65, C11orf42, C11orf21, A4GALT,
ABCC9, GPX4, NT5C1B, KCNC4, DOK7, LOC285740, ELAVL2, LOC400622, CDH8, CC2D2B, LOC285766, PAGE2, LOC400548, COL28A1, FIGN, FBXW7, CACNA1G, PCGF3, PAX5, GP2, EMX1, DKKL1, ZNF540, TAS2R43, HTRA3,
NPY2R, OC90, ACOT12, SSTR2, LOC150935, ARL11, MUC8, SPOCK3, PCSK6, NEBL, CNTNAP5, KRTAP10-5, FMO9P, CRIP3, DUSP21, SPRR2D, MBIP, LINC02716, LOC146513, FOXL1, EGFLAM, CLXN, CRX, COL4A4, KLK2,
PNLIPRP1, GNAO1, ADAMTSL1, LOC253573, LOC286190, BCL2L14, LOC145845, HTR5A, ZNF154, CIDEA, A2ML1, LAMA3, OR2H1, AQP4, DIO3OS, SPRR2E, IGSF5, H1-6, STYXL2, LOC285484, BEST3, DUSP29, ACTN3, RNF32, MUC6,
SACK1C, OR5AR1, DCHS2, H3-4, C11orf40, OR11H6, MMP16, OTUB2, PKD1L2, KRTAP10-7, SCN10A, COLEC11, PAPPA2, DNASE2B, C8orf74, GPHA2, SPEF2, DPPA5, SV2C, TGFB3, CAV3, OR4N2, NCAN, NDUFA8, OR10W1,
SEC14L4, PTPN20, NMUR2, ZNF140, APOBEC1, ATXN3L, DEFB127, LOC219690, VSIG8, LOC286063, GNG7, TGFB2, SLC45A1, IGFL2, RASSF6, HTR3B, CPLX4, LOC553137, ZNF418, SYTL2, MAGED1, ANKRD55, OR3A1, VCAN, ALOX12B,
MEGF11, KRT24, KLHL32, SNTG2, CCL11, GRIA4, KRTAP10-1, NEUROD6, PPP4R1L, PDILT, RAX, SBSN, HACE1, MRPL51, GABRP, MYH3, DCLK1, TNFRSF25, LOC339874, ALPK3, LHX9, LRRC32, VANGL2, ZNF365, PAPLN,
C1orf159, LOC283914, BAGE, ALG11, SPAG6, ANKS1B, GRIP1, AOX1, DNAH9, PCDH11X, GLIPR1L2, SLCO1B3, KIF26B, ERC1, ZMYND10, MIA2, ANK3, WNT9A, ZNF766, CBLL2, KRTAP9-2, TARS3, CNTN3, ZNF431, DNAI4,
HAGHL, PLXDC1, RIT2, KRTAP2-4, VAX2, FGFR4, CDX1, PEBP1, ZNF486, SORCS3, CCDC102A, FAM78B, DEFB129, ZNF483, RFX2, RORC, TRHR, MAGEA4, AMBN, SLC27A4, IL33, FBXW12, DHRS9, LOC158435, SLC35F3,
OTULINL, ACAD10, SUV39H1, H2AC15, KLK3, MYBPH, C1orf116, ASCL4, OSBPL6, SIT1, CEND1, EPB41, EPHA3, CYP4F11, THADA, BLOC1S2, PIWIL4, FAM131C, GRIN3B, RNF183, VSX1, OR1S2, BRWD1, NPR2, NRIP2,
KCNJ14, LYPD4, TSGA10, NXPH3, RSPO1, GSTA3, DEFB106B, TUBB6, NEK5, LOC285768, NXPH2, TRIM13, LRRC1, TEF, RPP38-DT, ABHD14B, SYT16, INSL6, PRDX2, PC, BICD1, KIF27, ECE2, SLC22A14, SYNE2
